Organism: Homo sapiens
Source: Harmonizome dataset Carcinogenome Chemical Perturbation Carcinogenicity Signatures
Set type: small molecule perturbation
Association: gene-small molecule perturbation associations by differential expression of gene following small molecule perturbation
Measurement: gene expression by L1000 assay

Increased expression (27):
- MAMLD1 (mastermind like domain containing 1)
- RRS1 (regulator of ribosome synthesis 1)
- GATA2 (GATA binding protein 2)
- CCL2 (C-C motif chemokine ligand 2)
- GHR (growth hormone receptor)
- FRS2 (fibroblast growth factor receptor substrate 2)
- ABHD11 (abhydrolase domain containing 11)
- CTSD (cathepsin D)
- ITFG1 (integrin alpha FG-GAP repeat containing 1)
- CHRNB1 (cholinergic receptor nicotinic beta 1 subunit)
- PLGLB2 (plasminogen like B2)
- ARL4C (ARF like GTPase 4C)
- ZNF8 (zinc finger protein 8)
- CAPN1 (calpain 1)
- FSD1 (fibronectin type III and SPRY domain containing 1)
- MYBL1 (MYB proto-oncogene like 1)
- RDH16 (retinol dehydrogenase 16)
- HIRIP3 (HIRA interacting protein 3)
- BAX (BCL2 associated X, apoptosis regulator)
- STK10 (serine/threonine kinase 10)
- CYB5R5 (cytochrome b5 reductase 5 (putative))
- UGT2B15 (UDP glucuronosyltransferase family 2 member B15)
- PRRG2 (proline rich and Gla domain 2)
- MKNK1 (MAPK interacting serine/threonine kinase 1)
- ZNF606 (zinc finger protein 606)
- HGFAC (HGF activator)
- CYP2A7 (cytochrome P450 family 2 subfamily A member 7)

Decreased expression (21):
TLCD3A ZDHHC6 HAT1 PPIC GOLT1B TRAPPC3 BASP1 THAP11 CORO1A RRAGA FAIM ARID4B XPO7 OXA1L NLRP2B RETREG3 CDKN1B KDM3A BMAL2 KRT14 RECQL

Gene list: CRCGN016_MCF10A.WT.HP_24H:O23
tolazamide 33.66 um perturbation at 24 h in MCF10A.WT.HP (Carcinogenome)
